Organism: Homo sapiens
Source: Enrichr library LINCS L1000 Chem Pert
Set type: genes differentially expressed after treatment with a drug or compound
Resource: https://clue.io/

Up-regulated or higher (40):
MICAL2 RGS2 HSPH1 PDIA6 WIF1 CAPN6 DDX3Y DNAJB1 DDIT3 NEFL DNAJB9 IGKV4-1 BAG3 RHOB RGS4 MSX1 HERPUD1 HSPA6 HSP90B1 CDK5R1 PMAIP1 IGLJ3 KDM5D IGKV1-5 HOMER2
SIK1 PLBD1 GAD1 ASNS HSPA13 TNFRSF10B ADCY7 FEZ2 KIZ CXCL13 HMOX1 ENC1 EIF2AK3 HYOU1 CBS

Down-regulated or lower (52):
FZD7, MAFF, NTS, PHLDA2, S100A7, LOC728855, TNC, MAP7, SOX11, S100A8, CA2, KRT6B, FST, AREG, PIP, PERP, FABP4, ADM, ESRP1, TSPAN4, SPP1, CHI3L1, DPYSL3, KLK10, DEPP1,
EMP1, TMSB15A, HSD11B1, PLAGL1, CAV1, CPA3, TPSAB1, GAL, BHLHE41, CD24, RNASE1, IER3, SERPINB2, SCGB1D2, CD200, FABP5, PECAM1, ASPH, TIPARP, TM4SF1, GUCY1A1, UGT2B28, HES1, TPSB2, SYNM,
SCGB2A2, HMG20B

Set: LJP006 HS578T 3H-geldanamycin-1.11
